Organism: Mus musculus
Source: Enrichr library Ligand Perturbations from GEO
Set type: genes differentially expressed after treatment with a ligand
Resource: http://www.ncbi.nlm.nih.gov/geo/

Up-regulated or higher (346):
Ctla4, Pdk3, Ywhaz, Slc1a5, Surf2, Trav9d-3, Serpinb9, Gorasp2, Trim27, Il4, Satb1, Paxbp1, Calm1, Ptms, Stk40, GM20341, Rps5, Nop16, Rpia, Nupr1, Il3, Snx6, Tax1bp1, B3gnt2, Gnai3,
Serp1, Aldoa, Ubc, Rps3a1, U2af1, Cyc1, Gtpbp4, Lgals3bp, Psmb7, Morf4l2, Arpc2, Eif3d, Pfkl, Il13, Mef2d, Ybx1, Gspt1, Sf3a2, Cct4, Tmx1, Cnbp, Gsn, Pomp, Mak16, Rxrb,
M6pr-ps, Ppp2r5a, Eif3j1, Pim3, Eid1, Ptger4, Gata3, Timm8a1, Rps3, Cfl1, Pgm2, Adsl, Slfn2, Ifi47, Npm3, Pcbp1, Spg21, Traf5, Ldlr, Elavl1, Casp3, Csnk1a1, Sirt2, Rsl1d1, Marchf7,
Rps17, Itm2c, Tsr1, Cd28, Bcl2a1d, Ifi27l2a, Cd82, Prdx5, Rpl21, Ptprc, Emg1, Rsl24d1, Ybx3, Atp5f1a, Pkm, Yif1a, Tmed7, Gimap4, Ccl1, Tmem97, Lss, Egr1, Ccl3, Clic4, Anxa11,
Ostc, Adrm1, Srsf9, Rassf5, Tgfb1, Hnrnpk, Ap1s1, Isg15, Vmp1, Manf, Gem, Apbb1ip, Il10, Klf6, Jagn1, Ptpn13, Dnaaf10, Hspa5, Fxyd5, Rrs1, Cytip, Acsl4, Dstn, Sec61a1, Strap,
Il5, Pim1, Ociad1, Gbp3, Rasa1, Nucleolin, Lcp2, Atp6v0a2, Psmd8, Eif1, Sqle, Cyrib, Ggta1, Hmgcs1, Pno1, Fdps, Psmc2, Chmp4b, Lck, Gars1, Tpm4, Egr2, Rab24, Psat1, Prmt1,
Eif3l, Eif3g, Gzmb, Plk3, Id2, Dnajb6, Lat2, Ptma, U2af2, Ccnd2, Cbfb, Tes, Eif6, Tmsb10, Atf4, Sh2d2a, Cited2, H2-T22, Csn1s1, Entr1, Ctsz, Rpl23a, Rab10, Sypl1, Edf1,
Tmem131, Zap70, Brix1, Gpd2, Il6, Ube2n, Gpi1, Cish, Tmem123, Atp6v0e2, Ccl7, Nampt, Sema4d, Rpl5, Rpl12-ps1, Itk, Utp3, Rbms1, Srsf2, Rhog, Tmsb4x, Ythdf1, Psma3, Ifih1, Btg1,
Txnl4a, Rpl22l1, Klrg1, Fbxw11, Nomo1, Ptp4a2, Vbp1, Degs1, Snrpe, Psma6, Nsun2, Slc7a5, Ywhah, Bcl2l1, Timm13, Lag3, Dctn3, Rps26, AIM1, Fpgs, Rbpj, Ndrg1, Sla, Capn1, Gcsh,
Ap1ar, Mtpn, Arf1, Tank, Evi2a, Tnf, Usp18, Areg, Rpsa-ps10, Rhox5, Nutf2, Mapk14, Qdpr, Fkbp1a, Fdft1, Hcls1, Dnajc1, Phb2, Acly, Polm, Srgn, Eif2s1, Mapkapk2, Rab18, Icos,
Lgals1, Emp1, Timm17a, Furin, Lrba, Psmb6, Irgm1, Mthfs, Nfkbia, Psmd6, Hspd1, Clptm1l, Npm1, Adam8, Mogs, Dok2, Pdia3, Asns, Ero1a, Arl6ip1, Gar1, Ccr1, F2r, Mapk6, Tubb6,
Abracl, Idi1, Ell2, Eif4a1, H3f3b, Septin7, Gm7334, Pgk1, Naca, Csf1, Arpc1b, Notch1, Uck2, Psmd14, Pgam1, Txn1, Shisa5, Cirbp, Nfkb1, Phlda1, Isg20, Rpl3, Rbm3, Arl4c, Actg1,
Tle3, Dscaml1, Ifi202b, Dusp6, Pla2g12a, Aup1, Mela, Tent5c, Fbl, Ptprcap, Cyp51, Mrps17, Actg2, Wdr77, Nsa2, Rnf4, Pth, Uqcrc1, Actr3, Ccnb1, Ier2, Eif3m, Capg, B2m, Txndc17,
Ptpn22, Tpi1, Alcam, Fnbp1, Atp6v0c, Bcat1, Msmo1, Slc3a2, Cct5, Prelid3b, Hsd17b12, Ndfip1, Cd53, Eif1a, Cdk8, Nop2, Babam1, H2-T18, Daxx, Nudcd2, Myc

Down-regulated or lower (254):
1810009A15Rik, Arln, Atp5mj, Selenoh, Aco2, Alad, Anapc5, Anp32b, Anp32e, Arfgap2, Arhgdia, Arl5a, Arl6ip5, Asf1a, Atp1a1, Atp5f1c, Atp5c1-ps, Atp5f1e, Atp5if1, Atp5pf, Atp6v0e, Atraid, AW112010, Pds5a, Batf, Bcl3,
Brk1, Btf3, Grcc10, Calm2, Calm3, Capza2, Cbx4, Ccnb2, Ccnd3, Ccng2, Cd164, Cd3e, Cd3g, Cd47, Cd48, Cdc123, Cdc6, Cdca7l, Cks1b, Cks2, Cmtm7, Cnot1, Cnpy2, Cox6a1, Cox7a2,
Cpne3, Cpt1a, Crlf3, Ctsd, Ctsh, Cyb5a, Cyba, Cyp11a1, Ilrun, Dbnl, Dctn6, Dctpp1, Ddit4, Ddx21, Dek, Dennd5a, Dnajc8, Dnajc9, Dpp7, Dynll1, Eef2, Ehmt2, Elob, Fabp5, Fam107b,
Fen1, Gabarap, Galnt2, Gatm, Gbp7, Glipr2, Glrx, Rps18-ps6, Gm11353, Gm11847, Gm15772, Ftl1-ps2, Rpl27a-ps4, Gm6570, Gnai2, Gnb2, Gsk3a, Gstp1, H2-Q2, H2ac6, H2az1, H2az2, H3f3a, Hdgf, Hgf,
Hif1a, Hint1, Hsp90aa1, Hsp90ab1, Hsp90b1, Hsph1, Il4ra, Irak1, Irf4, Itgb7, Itm2b, Jak1, Jtb, Kdm3a, Kmt2e, Krtcap2, Laptm4a, Larp1, Lbr, Ldha, Lgmn, LOC100504882, Ly6a, Mad2l1, Map4k1,
Mars1, Mcm2, Mcm5, Mcm7, Med22, Mknk2, Mrpl18, Mrpl24, Mrpl35, Mrpl51, Mrps21, Ms4a6c, Mt2, MARC2, Myb, Myl12b, N4bp1, Ndufa7, Ndufa9, Ndufb11, Ndufb3, Ndufb5, Ndufc1, Nherf1, Npc2,
Ca2, Nsmce1, Numa1, Nxt1, Park7, Pcbd2, Pdia4, Penk, Pgls, Plac8, Plec, Pnrc2, Pole4, Polr2l, Ppia, Ppp1r14b, Prdx1, Prkacb, Prnp, Prpf8, Prr13, Psmb10, Psmb8, Psmb9, Ptdss1,
Rab5c, Rabac1, Rac1, Rack1, Ranbp1, Rbm17, Rfc2, Rnf10, Rnf145, Rnf167, Rnf181, Rnf5, Rpa1, Rpl27a, Rpl28, Rpl34, Rpl36, Rpl37, Rpl41, Rpl7, Rpl8, Rplp0, Rps10, Rps11, Rps15a,
Rps19, Rps23, Rps28, Rps6, Rsrp1, S100a10, S100a13, S100a6, Sae1, Sec61b, Sem1, Serinc3, Slc35d1, Slc39a6, Smc4, Smdt1, Snrpg, Socs1, Srrt, Srsf6, Ssrp1, Stat1, Stmn1, Suclg2, Sumo1,
Sumo3, Sun2, Swi5, Tap2, Tbl1xr1, Tle5, Tmem160, Tmem165, Tmem223, Tmod3, Top2a, Trp53, Tph1, Trappc1, Trim28, Trpv2, Tsc22d4, Tspan32, Tuba1c, Tubb5, Ubtf, Uqcr10, Uqcrh, Usp5, Vcp,
Vps28, Wbp1, Wls

Gene set: neuromedin U_mouse_type-2 Th cell line D10.G4.1_GDS882_ligand:21
Study: GDS882
